# BRD-K37764012_PF-3758309_HCC515_24_h_0.04_um

Organism: Homo sapiens
Source: Harmonizome dataset LINCS L1000 CMAP Signatures of Differentially Expressed Genes for Small Molecules
Set type: small molecule perturbation
Association: gene-small molecule associations by differential expression of gene following small molecule perturbation
Measurement: gene expression by L1000 assay

Increased expression (55):
1060P11.3, ACOT9, ALDH2, ALDH8A1, BEX1, CCDC92, CCND1, CDC42EP3, CDH11, CLDN10, CPD, CRIP1, CTSA, DDX17, DUSP1, ELOB, EPHA3, FGG, FXYD2, GAA, GPX1, H1-0, H2BC5, HSPA1A, IFI27,
IFI44, IL6ST, IRF9, ISG15, KCTD5, LTBP1, MAP1LC3B, MET, MYCN, PDLIM5, PDZK1, PDZK1IP1, PIEZO2, POLD4, PON2, RAB4A, RBKS, RFX5, ROBO1, SCAND1, SERPINB1, SHC1, SLC17A3, TAC1, TCEAL4,
TFPI, TP53I3, TPP1, UBE3B, XK

Decreased expression (104):
- SF3A2 (splicing factor 3a subunit 2)
- LTF (lactotransferrin)
- CENPU (centromere protein U)
- RFC4 (replication factor C subunit 4)
- FEN1 (flap structure-specific endonuclease 1)
- PCNA (proliferating cell nuclear antigen)
- HMGB2 (high mobility group box 2)
- MCM6 (minichromosome maintenance complex component 6)
- ASF1B (anti-silencing function 1B histone chaperone)
- PYCR1 (pyrroline-5-carboxylate reductase 1)
- SPARC (secreted protein acidic and cysteine rich)
- DNAJC9 (DnaJ heat shock protein family (Hsp40) member C9)
- RRM1 (ribonucleotide reductase catalytic subunit M1)
- COL4A5 (collagen type IV alpha 5 chain)
- GINS1 (GINS complex subunit 1)
- RFC2 (replication factor C subunit 2)
- YKT6 (YKT6 vesicular SNARE protein)
- MNDA (myeloid cell nuclear differentiation antigen)
- THBS2 (thrombospondin 2)
- CD83 (CD83 molecule)
- IGHM (immunoglobulin heavy constant mu)
- USP1 (ubiquitin specific peptidase 1)
- CDK1 (cyclin dependent kinase 1)
- GGCT (gamma-glutamylcyclotransferase)
- SKP2 (S-phase kinase associated protein 2)
- EZH2 (enhancer of zeste 2 polycomb repressive complex 2 subunit)
- SRSF6 (serine and arginine rich splicing factor 6)
- PCLAF (PCNA clamp associated factor)
- CD24 (CD24 molecule)
- FABP5 (fatty acid binding protein 5)
- LMNB1 (lamin B1)
- COL5A2 (collagen type V alpha 2 chain)
- IGLL1 (immunoglobulin lambda like polypeptide 1)
- SPON1 (spondin 1)
- CSTA (cystatin A)
- IGHD (immunoglobulin heavy constant delta)
- MTHFD2 (methylenetetrahydrofolate dehydrogenase (NADP+ dependent) 2, methenyltetrahydrofolate cyclohydrolase)
- KLK11 (kallikrein related peptidase 11)
- CCL2 (C-C motif chemokine ligand 2)
- CLC (Charcot-Leyden crystal galectin)
- IGFBP5 (insulin like growth factor binding protein 5)
- TOP2A (DNA topoisomerase II alpha)
- CTSH (cathepsin H)
- SUV39H1 (SUV39H1 histone lysine methyltransferase)
- MCM3 (minichromosome maintenance complex component 3)
- NIBAN1 (niban apoptosis regulator 1)
- MCM10 (minichromosome maintenance 10 replication initiation factor)
- PLTP (phospholipid transfer protein)
- TACSTD2 (tumor associated calcium signal transducer 2)
- ESRP1 (epithelial splicing regulatory protein 1)
- WNT5A (Wnt family member 5A)
- IGFBP2 (insulin like growth factor binding protein 2)
- GINS2 (GINS complex subunit 2)
- FANCI (FA complementation group I)
- HOXB6 (homeobox B6)
- HSPD1 (heat shock protein family D (Hsp60) member 1)
- GPNMB (glycoprotein nmb)
- PLAUR (plasminogen activator, urokinase receptor)
- MCM2 (minichromosome maintenance complex component 2)
- DCLK1 (doublecortin like kinase 1)
- CDK4 (cyclin dependent kinase 4)
- CDC50B (cell division cycle 50 P4-ATPase accessory subunit B)
- RGS2 (regulator of G protein signaling 2)
- CTSK (cathepsin K)
- CDC42 (cell division cycle 42)
- SRSF7 (serine and arginine rich splicing factor 7)
- HOXB7 (homeobox B7)
- POLE2 (DNA polymerase epsilon 2, accessory subunit)
- KCNS3 (potassium voltage-gated channel modifier subfamily S member 3)
- CDC45 (cell division cycle 45)
- TK1 (thymidine kinase 1)
- PRKAR2B (protein kinase cAMP-dependent type II regulatory subunit beta)
- DTL (denticleless E3 ubiquitin protein ligase adapter)
- BIRC5 (baculoviral IAP repeat containing 5)
- PRG2 (proteoglycan 2, pro eosinophil major basic protein)
- FOSL1 (FOS like 1, AP-1 transcription factor subunit)
- PDLIM1 (PDZ and LIM domain 1)
- TMEM100 (transmembrane protein 100)
- ZWINT (ZW10 interacting kinetochore protein)
- IGLL3P (immunoglobulin lambda like polypeptide 3, pseudogene)
- LYZ (lysozyme)
- RFC3 (replication factor C subunit 3)
- NOP56 (NOP56 ribonucleoprotein)
- RRM2 (ribonucleotide reductase regulatory subunit M2)
- H2AX (H2A.X variant histone)
- GALNT12 (polypeptide N-acetylgalactosaminyltransferase 12)
- SLBP (stem-loop histone mRNA binding protein)
- KIF11 (kinesin family member 11)
- TYMS (thymidylate synthetase)
- ME2 (malic enzyme 2)
- KCTD12 (potassium channel tetramerization domain containing 12)
- DEK (DEK proto-oncogene)
- DHFR (dihydrofolate reductase)
- JCHAIN (joining chain of multimeric IgA and IgM)
- GALNT7 (polypeptide N-acetylgalactosaminyltransferase 7)
- PSD3 (pleckstrin and Sec7 domain containing 3)
- OLFM4 (olfactomedin 4)
- CCNA2 (cyclin A2)
- EHF (ETS homologous factor)
- PBX1 (PBX homeobox 1)
- RFNG (RFNG O-fucosylpeptide 3-beta-N-acetylglucosaminyltransferase)
- CPA3 (carboxypeptidase A3)
- PHGDH (phosphoglycerate dehydrogenase)
- FOXM1 (forkhead box M1)
